Gene set: NECTIN3
Organism: Homo sapiens
Source: Harmonizome dataset CM4AI KOLF21J CRISPRi Gene Perturbation Atlas
Set type: gene perturbation
Association: gene-gene perturbation associations by differential expression of gene A following perturbation of gene B
Measurement: gene expression by RNA-seq

Increased expression (229):
C11orf91, CCDC152, PCDHB10, C20orf203, NMBR, PCDHB1, ERAS, FAM222B, WNT9B, TMOD4, PDE6A, ICAM5, KCNH3, CNTFR, FTL, BHLHA15, GJC2, GABRD, IL12A, CD6, RNF222, SERPINA10, MST1R, LRRC66, CDKN2B,
SELPLG, PLEKHG3, ABCB11, GUCA1B, GOLGA6L4, AXDND1, BBS5, THPO, LTBP2, C3orf22, ATP13A4, RS1, ZNF597, SPOCK3, HTR6, OPRL1, DIRAS3, GYPE, MFAP5, GIMAP4, SLC9C2, SPRR1B, C9orf152, TTLL3, CPSF2,
OCSTAMP, SIGLEC1, APOA2, MAPRE1, NPAP1, AKAP10, KLRK1, TNFRSF6B, ZNF467, HORMAD1, DDN, GJB5, UCP3, UCP1, GMNC, OLAH, SLC61A1, TMEM275, VSIR, GNGT2, ELFN2, GIPC3, RAG1, ALX4, RHCG,
KRT86, PKD2L1, SMIM38, TMEM271, EEF1AKMT3, SPMIP1, LOC114841035, LOC124906010, SPAAR, H4C12, C2orf92, CFAP299, ALKAL1, AJM1, CCDC198, MLN, C1QTNF9B, TMPRSS4, FMR1NB, SAA2, THOC5, PCK2, TATDN1, CNOT3, MYOT,
DESI1, SIM2, ZIC4, NPIPB8, LGSN, ACE2, PROZ, GC, FCMR, OR52E5, TAF11, ABCA8, CSAG2, SYT15, MS4A5, CCDC43, CXCL14, FCN1, NANOGNB, ADAMDEC1, KIAA1958, BPIFB3, DPM3, ALDH3B1, LMOD2,
DNTT, TEKT5, ZFP92, KCNS1, KCNS2, TCEA3, PLA2G4D, PAG1, DES, OR9Q1, STAB1, BMX, ACOX3, CCL25, GAGE10, HAMP, KLK2, FSHR, SLCO2B1, PLA2G2C, DDI1, ETV3L, LMX1B, DRC1, GPATCH2,
EVI2A, RIIAD1, CCDC177, PHACTR3, SERPINB1, POU4F3, ERVV-1, MESP1, ITGB3, TG, NT5DC4, SCNN1D, CDH17, RHBDD2, MOG, TRIM7, LGALS14, ART1, NPIPA8, MEIG1, EYA4, CD34, ICAM2, SNX13, C5orf46,
PSEN1, NLRP6, GALNT5, IL17B, RNASE9, SGCA, FAM9C, IDUA, TREML2, CRYGN, LBX2, KRT77, S100A7, B3GNT8, MMP28, ATOH1, BMP5, TCN1, SLC28A1, GRAPL, PADI1, PPY, LCP2, ADAM20, FLG2,
RERGL, PRND, MMP13, PRSS55, TRIM29, FGF17, SLC34A1, FBXO5, NFXL1, TMEM208, SPTSSA, UNC5C, RSU1, HDAC5, TEPSIN, ARL4D, TRPM4, LHX4, RBM10, SEMA4B, QRICH1, BAG5, M6PR, DDAH1, PARVG,
CYP2B6, PRDM7, ZNF816, RAB5A

Decreased expression (96):
NECTIN3, TNFAIP3, SOX30, AKR1C3, ZNF343, PGAM1, NFAM1, TMEM198, RASA4B, THAP8, JAG2, C1orf53, LRRC63, ZNF792, SFMBT1, SYCE3, NUDT13, GFRA3, RPGR, ADAT3, LRRIQ4, INHBA, ARHGDIG, HSPA12B, ABO,
FMO3, ZNF225, CCER2, FKBP2, YIPF2, MCRIP1, LAMTOR4, SRGAP3, WDR93, ZDHHC14, DNAI2, TMEM272, LYSMD2, MIA, ADGRB3, MTMR11, SETX, DEPP1, DIO1, GOLGA8K, CFAP44, NRIP2, IL1A, IL11, MUC16,
ZNF628, SWSAP1, VPS51, RSF1, PRKACA, ZNF510, STRC, GLIPR1, SLC35F4, LDLRAD2, NYX, CSF1R, DCX, FLRT3, NSUN6, CER1, DGAT1, MMP16, NKPD1, MSRB1, MMRN2, OSBPL11, RNASEK, TECTA, OVCH2,
SULT6B1, ANKRD7, TMEM187, POU3F4, COCH, DHODH, NTM, NCKAP5L, DEMA1, AP1G1, TRPC3, STAM, ABCB4, AP5S1, SOX21, FAT4, EIF2AK2, SUV39H2, CCK, RAB33B, ALKBH5
